Silenced gene: UTP14C
Species: Homo sapiens
Database: CM4AI KOLF21J CRISPRi Gene Perturbation Atlas, Harmonizome

Up-regulated genes (272):
ABI3, ABT1, ACSL5, ACSS1, ADAD2, ADAP1, ADGRG1, ADGRG7, AGT, ANP32B, APLN, ARL13A, ARL14EPL, ARPP21, ASB12, ASB4, ASCL2, ASPHD1, ATOSB, AWAT1, B3GALNT1, BBLN, BPHL, BRINP1, BTG4,
C1QTNF8, C8orf89, CCDC152, CCDC83, CD160, CD226, CD48, CDC123, CDK5R2, CFAP276, CHL1, CHST11, CIMIP3, CLDN5, CLEC4C, CMTM2, CNTNAP5, COL22A1, COL23A1, COL7A1, CORO1C, COX10, CPED1, CPNE7, CST1,
CST4, CYP26C1, CYP4B1, CYTIP, DAB1, DCST2, DDX55, DEFB124, DENND2D, DHX16, DKC1, DLX3, DR1, DRD3, DSP, DUSP9, EFCAB12, EFCAB9, EFS, ELOA2, ENDOU, EPN3, ERICH6, ESRP1, EVPLL,
EXOC3L1, FAM209A, FAM209B, FCER1G, FGF10, FGF22, FKBP6, GABPB1, GAD2, GBP4, GC, GEMIN8, GJA5, GLRA3, GOLGA6L4, GOLGA8N, GOLGA8T, GPAA1, GPAT2, GPR83, GPX5, GSTT2B, GTPBP4, H1-8, H3C12,
HACE1, HES4, HHATL, HMGCS2, HSF5, HTR6, HYPK, IDE, IDI2, IFIT1, IGFL4, IGSF23, IL19, IL23R, INSYN1, ITGA10, ITGB7, ITIH6, KAZALD1, KCNIP4, KCNJ9, KCNK17, KIAA1614, KIFC1, KITLG,
KLK15, KLRK1, KNG1, LACTBL1, LAMB4, LAMP3, LGALS7B, LIMS3, LMNTD2, LOXHD1, LRRC3, LRRC69, LRRIQ3, LST1, LTB4R2, LVRN, LYVE1, MAGEB17, MAN2B1, MAPK11, MBLAC1, MED24, MEIKIN, MEIS2, MISO1,
MRPL53, MSC, MT1M, MTRR, MUC19, MUSK, MYBPC2, MYL10, NACA2, NELL2, NFE2L2, NINL, NIPSNAP2, NOTCH2NLR, NOTO, NPIPA6, NR5A1, NUCLEOLIN, OLFML1, OR2A7, OR52A5, OR52N5, OR56A1, OR9H1, OXCT2,
PANO1, PARP10, PARP9, PATE2, PCDHGA7, PCDHGA9, PHF23, PKP1, PLA2G2C, PLA2G4E, PLN, PNLIPRP1, PPP1R1B, PRG4, PRICKLE4, PRKAG3, PRKDC, PROX1, PRSS22, PSORS1C2, PYY, QNG1, RABL6, RAG1, RAP1A,
RASD1, RBBP8NL, RBM20, RBM46, RBX1, RERG, RFT1, RGS11, RLBP1, RNF39, ROPN1L, RPS6KL1, RSPH3, RSPH4A, SACK1F, SCGB1A1, SCIMP, SCRT2, SHE, SLC12A7, SLC25A20, SLC38A8, SLC39A4, SLC52A1, SMIM45,
SOSTDC1, SOWAHA, SP100, SPAG6, SPEM2, SPMAP2L, SRL, STAP1, STKLD1, STMND1, SYT15, SYT16, TACR2, TARS1, TATDN3, TCIRG1, TCP11, TEX52, THRB, THRSP, THSD8, TMEM151A, TMEM179, TMEM190, TMOD4,
TMPPE, TMPRSS3, TRIM7, TRIP6, TUBA3E, TYW2, UBA52, UGT1A7, UGT2A1, UPK3BL2, UTS2, VIT, VWC2L, WDR62, WFDC8, WNT8B, XPNPEP2, ZBBX, ZCCHC12, ZFP28, ZNF575, ZNF578
